HNF4A KO MOUSE GSE11759 CREEDSID GENE 2360 DOWN
Mus musculus (genes given as human orthologs), ChEA3 benchmark signatures

Content: genes that go down after a single transcription factor is knocked out, knocked down or overexpressed (GEO study)

Genes (274):
CD52, CLCN2, ENPEP, PDGFA, NAGS, MGP, RGS5, NHERF4, DPYD, ALDOB, TSPAN3, SPARCL1, ST3GAL4, ACKR3, SAA1, HEXB, MRGPRF, RELB, AGTR1, SULT2B1, VIM, RECK, ATG16L2, DPT, TM6SF2,
PPP1R14A, DIO1, POSTN, CD200, CLPS, TNFRSF17, SLC30A10, EFNA1, PAMR1, SLC2A9, SLC39A5, B3GALNT1, CLCA3P, NR2F6, FBXO32, ANXA13, MXRA8, CXCL14, SCIN, HSPB1, ASPN, PLSCR2, PCDH17, SCUBE2, IYD,
PLGRKT, PM20D1, MEP1A, RGS13, AADAC, GAL3ST2, GLOD5, CAVIN2, PTPRR, CYP2S1, CDHR2, CHP2, CLDN15, CNN1, HPGD, PRR5, OTC, TNFRSF13B, PRSS23, FGL2, CPN1, NET1, APOB, GUCY1B1, PIK3IP1,
AOC1, ADGRD1, PLVAP, C1QTNF3, GUCY1A1, SLC3A1, CLIC4, CD79A, CHDH, FABP1, C2, CHPT1, HSPB7, QDPR, F2R, ZC3H12D, PRPH, SELENOP, XIST, ENO2, GRP, NAALADL1, PGAP4, MSN, ARHGEF37,
CYTIP, SST, CPS1, SP100, IKBKE, GPRIN3, CLEC14A, SLC13A2, ITGB2, SLC7A9, SAA3P, PSTPIP2, RAB17, CCL25, RGS10, PCP4, NMU, RNF125, PRODH, MZB1, SLC51A, ZFYVE1, PTK6, SLC40A1, AGMO,
TENT5C, OAT, C3, GGACT, RGS1, TGFB1I1, MT2A, PTPN22, EAF2, POU2AF1, OGN, B2M, PLPP3, ARG2, SLC27A2, CRIP1, FAR2, ADAMDEC1, NTS, REP15, GPT, SAA2, PARP12, PPARGC1A, TKFC,
APOC2, GEM, NDRG4, TINAG, IGSF3, NEK3, TM4SF5, COL4A5, VNN1, CREB3L3, IRF4, ITPRIPL2, TGFBI, REPS2, NBL1, GSTA1, TNNI1, BMP5, PGM5, CD48, CAT, TMEM252, MAF, ABAT, IRAG1,
PPARA, ZSCAN26, RBP2, TIMP3, GNA11, PPP1R14D, SLCO2A1, MPTX1, DCLK3, PLBD1, DPEP1, EDN2, HSD17B13, PLA2G7, FABP2, MAOB, CUBN, MUSTN1, ABCG2, CD79B, PCP4L1, FBP1, ALPI, CGREF1, PRKG2,
TMIGD1, GABARAPL1, PMAIP1, CELF6, LRP1, SESN1, POLG2, LEP, CDKN1C, SLC22A4, IGLC2, LRAT, GALNT15, SCG2, CD74, TTR, FMO5, RHOJ, IGFBP3, EDEM1, ITIH5, XDH, CDH11, COL4A1, HCK,
PER1, REEP6, FAM78A, MERTK, JCHAIN, ACTC1, CYP4B1, HKDC1, SIGLEC5, HNF4A, SLC13A1, ATP6V0E2, ANKRD37, CASP4, AMN, NR1D1, CEACAM20, PLSCR4, PRAP1, MAMDC2, MEP1B, PLA2G4C, CKMT2, PNLIPRP2, ITLN1,
HOXD10, ZFYVE21, SLC24A3, CEBPA, ABHD3, GDPD2, SRGN, SGK2, GCG, FHL1, MYLK, SLC51B, MLXIPL, ACTA1, ALDH1B1, HDAC5, LHFPL6, SLC23A3, CIDEC, LRRC19, COL6A1, CCN2, ITPKA, TM4SF20
